Silenced gene: RPS27A
Species: Homo sapiens
Database: CM4AI KOLF21J CRISPRi Gene Perturbation Atlas, Harmonizome

Up-regulated genes (69):
- TNFSF11 (TNF superfamily member 11)
- VAMP1 (vesicle associated membrane protein 1)
- H4C16 (H4 histone 16)
- BYSL (bystin like)
- ADGRB3 (adhesion G protein-coupled receptor B3)
- SUSD3 (sushi domain containing 3)
- LRRN3 (leucine rich repeat neuronal 3)
- VANGL1 (VANGL planar cell polarity protein 1)
- HESX1 (HESX homeobox 1)
- PLXND1 (plexin D1)
- USP20 (ubiquitin specific peptidase 20)
- DNAJC21 (DnaJ heat shock protein family (Hsp40) member C21)
- TIMP1 (TIMP metallopeptidase inhibitor 1)
- JMJD6 (jumonji domain containing 6, arginine demethylase and lysine hydroxylase)
- ELF3 (E74 like ETS transcription factor 3)
- FHL1 (four and a half LIM domains 1)
- THSD4 (thrombospondin type 1 domain containing 4)
- TFAP2E (transcription factor AP-2 epsilon)
- PC (pyruvate carboxylase)
- SYT9 (synaptotagmin 9)
- TSPAN10 (tetraspanin 10)
- C14orf39 (chromosome 14 open reading frame 39)
- HMGB1 (high mobility group box 1)
- TMEM170B (transmembrane protein 170B)
- NBEAL2 (neurobeachin like 2)
- HRAS (HRas proto-oncogene, GTPase)
- TERF1 (telomeric repeat binding factor 1)
- PAPPA2 (pappalysin 2)
- ITM2B (integral membrane protein 2B)
- SLX4 (SLX4 structure-specific endonuclease subunit)
- APOBEC3G (apolipoprotein B mRNA editing enzyme catalytic subunit 3G)
- ZNF112 (zinc finger protein 112)
- DDX5 (DEAD-box helicase 5)
- VCPIP1 (valosin containing protein interacting protein 1)
- MFSD6 (major facilitator superfamily domain containing 6)
- TMEM167B (transmembrane protein 167B)
- AGBL2 (AGBL carboxypeptidase 2)
- RASEF (RAS and EF-hand domain containing)
- ZNF747 (zinc finger protein 747)
- TAC3 (tachykinin precursor 3)
- FGF1 (fibroblast growth factor 1)
- CFAP300 (cilia and flagella associated protein 300)
- SYT4 (synaptotagmin 4)
- SPON1 (spondin 1)
- ZNF614 (zinc finger protein 614)
- RBM25 (RNA binding motif protein 25)
- MTERF2 (mitochondrial transcription termination factor 2)
- QPCT (glutaminyl-peptide cyclotransferase)
- GUSB (glucuronidase beta)
- ITPKC (inositol-trisphosphate 3-kinase C)
- ARPIN (actin related protein 2/3 complex inhibitor)
- SLC4A5 (solute carrier family 4 member 5)
- MLLT1 (MLLT1 super elongation complex subunit)
- C20orf203 (chromosome 20 open reading frame 203)
- C9orf57 (chromosome 9 open reading frame 57)
- ZER1 (zyg-11 related cell cycle regulator)
- TRPC6 (transient receptor potential cation channel subfamily C member 6)
- ZDHHC22 (zDHHC palmitoyltransferase 22)
- CRTC2 (CREB regulated transcription coactivator 2)
- ORAI3 (ORAI calcium release-activated calcium modulator 3)
- MPZ (myelin protein zero)
- NAIF1 (nuclear apoptosis inducing factor 1)
- NANP (N-acetylneuraminic acid phosphatase)
- THAP1 (THAP domain containing 1)
- SEC14L2 (SEC14 like lipid binding 2)
- SETD2 (SET domain containing 2, histone lysine methyltransferase)
- SLC27A3 (solute carrier family 27 member 3)
- DGKQ (diacylglycerol kinase theta)
- DOCK10 (dedicator of cytokinesis 10)
